Organism: Homo sapiens
Source: Enrichr library LINCS L1000 Chem Pert
Set type: genes differentially expressed after treatment with a drug or compound
Resource: https://clue.io/

Up-regulated or higher (15):
ARHGAP28 F3 PRY ATP2A3 KAT7 ASIC2 PCLAF TJP1 ACKR1 TBC1D9B CROCC KCNJ1 ADCY2 KHDRBS3 ITFG2

Down-regulated or lower (55):
ARPP19, APMAP, STX1A, DENR, BAHD1, BCL11A, APOC1, ALDH18A1, BCAT2, ZNF586, DDR2, FAM120A, MAB21L1, DHRS2, TMEM230, DNTTIP2, BDH2, PRB1, CDC14B, BMAL1, ANXA11, RAI14, GJA4, BBS7, MRPS16,
APEH, CLDN11, PUM2, DDX19A, DPYD, HLA-DRA, ZSCAN18, PSMC6, ZDHHC6, C6orf62, ATP5PF, ATP9A, DPT, ACRV1, AGL, ACADL, ERAP1, CDK16, ZSCAN2, DNAJC4, WNT6, AKR1C1, GNAS, IPO7, DOCK6,
DNAH17, ITGA8, CERS4, FOSL1, ZNF232

Gene list: CPC014 PHH 24H-ei-231-10.0
